Organism: Mus musculus
Source: Enrichr library RNAseq Automatic GEO Signatures Mouse
Set type: genes differentially expressed between conditions of a GEO RNA-seq study

Up-regulated or higher (250):
1700001O22Rik, Adcy5, Adra1b, Agap2, Akr1b1, Anxa3, Apcdd1, Apln, Aplnr, Arhgef19, Ark2c, Arl5a, Arsb, Asap3, Atf5, B3gat1, C130074G19Rik, C1qtnf1, C5ar2, Hpca, Cacna1e, Cacna1i, Cacng3, Camkv, Capza1,
Cbs, Ccdc80, Ccn5, Ccnd1, Cd209a, Cd209g, Cdh3, Celf5, Chd3, Chrm1, Chrm3, Ciita, Cldn11, Col26a1, Col2a1, Col6a2, Col6a3, Col6a5, Cpq, Cpxm2, Cracdl, Creb3l1, Crygs, Cspg5, Cx3cl1,
Cyp2s1, Cyria, Dact2, Dapl1, Dpt, Dscaml1, Dse, Dtx2, Dusp10, Dusp23, Ecrg4, Edem1, Efnb3, Egr1, Elfn2, Elobl, Enc1, Eno1, Hlf, Nbl1, Epha4, Eps8l1, Ergic1, Etnk2, F3,
Farp1, Fbl-ps2, Fgf2, Flrt1, Fmod, Foxp2, Fut9, Fzd1, Gabrb1, Gad1, Gad2, Gas1, Gas6, Gbp5, Glb1l2, Glipr2, Glis2, Gm10254, Gm6548, Gm8181, Gm9892, Gpr88, Gria1, Grin2a, Grin2b,
H2ac19, H2bc4, H2bc6, Hcn4, Hdac5, Hic1, Hoxc5, Hpcal4, Ifi206, Igfbp2, Igsf9, Il4ra, Inhbb, Irs3, Islr, Kcnd2, Klhdc9, Klk10, Krt87, Lamb3, Lamp5, Lbh, Lef1, Lhx2, Lmo3,
Lratd1, Lrrc4b, Lrtm2, Lypd2, Mcm6, Mdk, Medag, Megf6, Mgarp, Mgl2, Mmp23, Mov10, Mpped1, Mrc2, Mrps12, Msln, Mtss2, Mup14, Myoc, Neurod6, Ngef, Ngf, Nkd1, Nphp4, Npnt,
Npr3, Nuak1, Nup62, Nupr1, Oaf, Olfml2a, Olfml2b, Olfml3, Olig1, Opa3, Opn3, Pax9, Pcdhgc3, Pcolce, Pcolce2, Pdlim4, Pdpn, Pdxk, Pex26, Piwil2, Pkdcc, Pla2g15, Pla2g5, Plekhg5, Plppr4,
Postn, Pou3f3, Ppp1r3e, Pprc1, Pramel61, Prkcg, Psd, Ptger3, Pycard, Rab3b, Rai2, Ramp3, Rapgefl1, Rasgrf1, Rbp1, Rcn3, Rflna, Rgma, Cck, Rnf26, Sc5d, Scpep1, Sdc1, Serpina3c, Serpine2,
Serpinf1, Serpinh1, Sesn2, Sez6l, Sfrp5, Sh3rf1, Shank2, Slc12a5, Slc1a2, Slc30a3, Slc32a1, Slc8a2, Slfn8, Smim45, Smoc2, Sod3, Steap1, Steap2, Stpg1, Stra6, Stum, Sympk, Syt13, Tango6, Tbc1d4,
Tbr1, Tgfb3, Tiam1, Tmt1b, Tnfrsf11b, Tnfrsf25, Tnnt2, Tnrc18, Trabd2b, Trank1, Trim12a, Trim30d, Trp53inp2, Ttr, Umad1, Unc5a, Vmn1r181, Vxn, Wnt2b, Wscd1, Zfp111, Zfp697, Zfp982, Zfp984, Znf41-ps

Down-regulated or lower (248):
1600012H06Rik 6820431F20Rik 9330151L19Rik Acot6 AK010878 Angpt2 Angptl7 Ankrd37 Anxa4 Apol7b Arglu1 Art3 Atp1a4 Atp23 Auh Bcl2l1 Bclaf1 Btf3l4 Capza1-ps1 Casq2 Catspere2 Catsperg1 Ccnl1 Cd46 Cdc50c
Cenpq Cep57 Cfap54 Cfap96 Chi3l1 Clk1 Clk4 Col24a1 Col5a2 Cpne5 Crabp1 Crlf1 Cxcl15 Cyp2j13 Dnttip2 Dph5 Duxbl1 Dynlt1a Dysf Efcab7 Emid1 Eno1b Eny2 Ermard Etfbkmt
Fam135a Fam76b Fbp1 Fbxo5 Fbxo6 Fgl2 Fkbp5 Gbp2b Gclc Glo1 Glo1-ps Glrx Gm10036 Gm10182 Gm10232 Gm11478 Gm11977 Gm12164 Gm12669 Gm12901 Gm12966 Gm13408 Gm14121 Gm14586 Gm15459
Gm15950 Gm19065 GM20721 Gm21092 Gm2427 Gm26712 Gm3375 Gm38050 Gm4924 Gm5575 Gm5855 Gm6483 Gm6882 Gm6969 H2-T27 Hal Hapln3 Hdac1-ps Hemk2 Hexb Hif3a Hmga1b Hmga2 Hnrnpu Hyi
Ifi202b Il1rap Ip6k2 Itgb3bp Kcnk1 Klk1 Layn Lgals3 Lilra6 Lrrc51 Luc7l3 Mad2l1 Map3k6 Masp2 Mctp1 Med6 Mertk Metap1d Mical2 Mid1 Mphosph6 Mpl Mrgprg Mrps17 Mt1
Mt2 Myo1h Mysm1 Ndufa12-ps Noazfp Nudt12 Nudt16 Nup88 Ooep Osmr Padi2 Pcdhb6 Pcdhb7 Pcdhgb8 Pcgf1 Pdgfc Pira13 Pisd-ps1 Pisd-ps2 Pja1 Plac9 Plp1 Pnp2 Ppwd1 Prg2
Prpf39 Psmg2 Lars1 Pyroxd1 Radx Ranbp9 Rbm26 Rbm46 Rex2 Rffl Rnase2a Rnf26rt Rnpc3 RP23-179K7.3 RP24-229E19.1 Rpl13a-ps1 Rpl17-ps5 Rpl22l1 Rpp40 Rps11-ps1 Rps13-ps1 Rps13-ps4 Rps15a-ps6 Rps3a2 Rps3a3
Rsbn1 Sft2d3 Sgk1 Sh2d1b1 Sh3gl3 Six2 Slc10a6 Slc12a2 Slc19a3 Slc24a5 Slc25a48 Slc7a2 Slc9a3 Slco4c1 Slirp Slx1b Snapc3 Snta1 Sphk1 Ss18l2 Tc2n Tcim Tecrl Teddm1b Tent2-ps1
Tescl Tex15 Tfrc Thoc1 Timp1 Tipin Tm6sf1 Tmc4 Tmem254 Tmigd1 Trdmt1 Trim34b Trim6 Tsga10 Ttc14 Tusc1 U2surp Ubiad1 Ucn2 Ugt1a6b Utp11 Vcp-rs Vmp1 Vtcn1 Wdhd1
Wdr75 Wif1 Wsb1 Xaf1 Xpa Zan Zcchc7 Zfc3h1 Zfp14 Zfp26 Zfp266 Zfp280c Zfp383 Zfp386 Zfp61 Zfp658 Zfp788 Zfp94 Zfp948 Zfp97 Zfp993 Zmat1 Zmpste24

Gene set: Plekhg5 Infoldings Corresponding Infiltration GSE127319 1
Study: GSE127319
